Set: BRD-K36588736
Species: Homo sapiens
Database: Harmonizome dataset LINCS L1000 CMAP Chemical Perturbation Consensus Signatures
Set type: small molecule perturbation
Association: gene-small molecule associations by differential expression of gene following small molecule perturbation
Measurement: gene expression by L1000 assay

Increased expression (7):
SLC35B1, RPS5, NR1H2, CAT, LMNA, CCP110, RPS4Y1

Decreased expression (13):
- IKZF1 (IKAROS family zinc finger 1)
- LYN (LYN proto-oncogene, Src family tyrosine kinase)
- XIC (X chromosome inactivation center)
- GALNT14 (polypeptide N-acetylgalactosaminyltransferase 14)
- NFE2 (nuclear factor, erythroid 2)
- ATP4A (ATPase H+/K+ transporting subunit alpha)
- TAS2R3 (taste 2 receptor member 3)
- LYL1 (LYL1 basic helix-loop-helix family member)
- UXS1 (UDP-glucuronate decarboxylase 1)
- BAD (BCL2 associated agonist of cell death)
- VPREB3 (V-set pre-B cell surrogate light chain 3)
- COL4A5 (collagen type IV alpha 5 chain)
- RSPH14 (radial spoke head 14 homolog)
